# Human fibroblast 62 years vs 89 years GSE15829 aging:352

Organism: Homo sapiens
Source: Enrichr library Aging Perturbations from GEO
Set type: genes differentially expressed between older and younger samples
Resource: http://www.ncbi.nlm.nih.gov/geo/

Up-regulated or higher (184):
ABITRAM, ABLIM1, ACAD11, ACOX3, ACTG2, AEBP1, AFG3L2, AMZ2, ANKRD27, ANKS1B, APH1B, ARHGAP5, ASF1A, ATP10B, ATP13A3, ATXN10, B4GALT2, BCL2L14, BRK1, BTG1, C12orf60, C6orf132, C6orf163, C9orf72, CABS1,
CALR, CCDC162P, CCKAR, CCND3, CDHR2, CDK2AP2, CEP95, CIMAP1B, CLEC4A, CMPK2, CNIH2, CNTNAP3, COP1, COPG2, CPNE8, CUX1, DDX56, DEPTOR, DNAJA2, DUSP7, ENPP1, EPB41L2, EPRS1, ERFE, ESRRA,
FAM170A, FBXO33, FOSB, FXYD2, FYRD1, GOLGA5, GP2, GPN3, GSK3B, GSTM3, HAUS5, HLA-DRA, HTATSF1P2, ICE2, IFIT3, IFITM1, IL2, INSRR, ITGB4, KCNJ11, KIF5A, KLHL30, KRT31, KRTAP13-1, LARP1B,
LINC00593, LINC01234, LINC01516, LMO7-AS1, LOC100129917, LOC100506787, LOC102723649, LOC153910, LOC285378, LOC339192, LRRTM2, LSM14B, LSM8, MED20, MISP, MRPS34, MRTFA, MRTO4, MTM1, MYH11, MYO1E, NANS, NARF, NFKBIB, NOP10,
NOP9, NPC1L1, NPVF, NUMB, OPRM1, OR7E14P, OSR1, PAGE3, PAIP2, PAX7, PDCD4, PGAP1, PIGR, PLBD2, PLG, PLRG1, POMGNT1, PPP2R5B, PRDM16-DT, PRDX4, PRSS3, PSMG2, PTK2, PTPN20, RAB3GAP2,
RAP2B, RASAL2, RASL12, RCHY1, RHBDF1, RHOQ, RIC1, RNF217-AS1, RPL23AP53, RPS15A, SCAMP4, SCRT1, SEC23A, SGF29, SH2D4B, SIGLEC15, SKIC8, SLC1A5, SLC25A28, SLC2A4RG, SLC6A17, SMARCA5, SPATA6L, SPATC1L, SRPX2,
ST20, STARD4, STRN, SUB1, SUN5, TAL1, TAOK1, TBXT, TCF21, TEX29, TMEM167B, TMEM218, TMPRSS11D, TNIP2, TRA2B, TRAF2, TRG-AS1, TRPV2, TTC7B, TUBGCP4, UCK2, UPP2, VAT1L, VGLL3, VPS13C,
WASHC1, ZFP36L2, ZNF200, ZNF229, ZNF426, ZNF445, ZNF48, ZNF703, ZXDC

Down-regulated or lower (416):
BPIFC, ATE1, DHX35, LOC101928298, LOC101929512, RASSF5, POFUT1, RBFA, CKAP4, SEPTIN11, CFH, C18ORF21, AQP4, SEMA4C, FOXN4, SLC22A11, LINC01220, MBTPS1, FAM124A, INMT-MINDY4, EOLA2-DT, TSPOAP1-AS1, TMSB10, ADCK2, TMEM161B,
GNAT2, FOXI2, TIMM10B, HSPB1, RNF43, CCDST, UBE2D3, ZBTB10, GATA4, NAPA-AS1, SPN, FRMD8, DNPH1, PRR34, KSR1, EEF1G, NDE1, LOC101927849, RPLP2, SNRPD2, IFT54, PRKAG2-AS1, RPL11, RPS10, HOXC-AS2,
CDK17, RPL19, OR2H4P, PAH, CNN1, RPS6KC1, SLC4A1, PACSIN2, SLC37A2, CLTCL1, LOC100133315, CT55, DNAJC22, RPL39, ZC3H12A, NRIP2, PGLYRP2, UPK1B, PF4V1, S100A6, MRRF, MYH6, PES1, IL19, FBXO21,
TRIM38, RPL7, LINC00662, PSMG4, SLC35E3, ACKR4, NETO1, ANP32B, ACTN1, REC8, DNAJB2, NFIC, SLC52A2, PTTG1IP, COLEC12, LCNL1, FZD2, ABHD3, LINC00537, FHL2, DEFB127, KCNMB4, CDC42SE2, AP4E1, ERVMER34-1,
COXFA4, SIDT1, HBS1L, CD59, TMEM17, UBA6-DT, BMF, SPRR2C, LOC101929181, GSTM4, LOC100130458, RCL1, SLC25A5, IRF2, COX7C, LCE3E, LINC02915, NDUFB6, RPL28, RPL8, GDF15, ZNF385B, IRX3, SNX29P2, PAPPA-AS2,
DIP2C, ZNF2, C8orf76, C12orf57, ARNT2, KRT10, CEACAM5, RPL10A, USP11, CTBP1, CCR1, H19, COL9A1, DLGAP1-AS1, NDC80, EEF1A1, CENPB, ASAP1, ISL2, MAX, PRDM1, ADAM22, ARHGAP12, HIF1A, YKT6,
MIPOL1, ACTR8, SPINK5, C1orf220, SYNPO, APOL6, COL4A2-AS1, TUBA1C, BCAS3, CDKN1A, PPARD, SNHG6, BRDT, CETN3, TCEAL4, SCYL3, PVR, DNM1, ABCC5-AS1, KXD1, TBC1D1, XAGE1B, KLK12, ZC3H8, TRNAU1AP,
FNIP1, GALP, KRTAP7-1, TPPP2, ANGPTL7, SORD, HSPB7, PCDHB12, RTN4RL1, CYP4F12, RERG, TDRD3, ATF6, LGI1, COPB2, TMC5, IVL, C6orf120, FAAP20, VGLL1, RPL27, AP2S1, FMNL3, LOC101927243, MKS1,
H2AC18, RPS7, MYL6, ANXA2, NEUROG1, SLC38A5, CERS6, NWD1, ADD3, TGFBR1, UBE2J1, LOC647070, LOC285762, ZSCAN32, PDCD11, CCL23, CA3, ACTL8, PERM1, ITGAD, FOXQ1, MAP2K5, ZC3H10, CXCL17, ERVH48-1,
ABCA4, USP44, LCE1B, TRNP1, MT1F, SUN2, WSB1, CHCHD4, DBI, ALKBH3-AS1, N4BP1, ANXA9, RDH11, KIAA0930, NCF4, FBXO24, LINC01366, PPP2R1A, NXF1, LAMB3, GLP1R, AGPAT3, MARF1, AIFM1, BLTP1,
ATAD5, LENG1, LZIC, GABRA6, CPNE3, LOC102723466, EYA2, KLHL5, HSD17B7, BRF2, BBS10, POU4F2, EXOSC3, CES4A, TFF3, KRTAP4-2, LOC101928505, ELL, MMAA, STK4, GOLGA6A, NID1, STX11, RALY, RPS3,
DHRS4-AS1, RPS11, LOC100507506, TMPRSS11E, NNMT, GGTA1P, OR2S2, PDE1B, LOC100131943, CPAMD8, RPL18A, PRKAG1, PLGLA, CBLN4, CYP17A1, RTF1, S100A9, UNC13C, MIXL1, TNFSF8, RCC1, BMPR1B, NUTF2, KPNA4, NME2,
PPP1R2, RPL13, GZMA, PRSS1, RASL11A, SAXO1, PRR15L, HNRNPA1, MRPL45, POTEM, SCNN1G, KDSR, RPL32, ZBTB46-AS1, KCND1, PRPF39, SLC43A2, MTRF1L, CEP41, SLC35G1, TMEM184A, RPS13, CEP57, LRP4, CHID1,
FSCN1, SOAT1, SLC25A18, TSC2, FAM222A, GAMT, ROPN1L, AGBL1, LOC340184, ZAP70, SHROOM3, LAMA4, IL1R1, FABP3, RPL35, ADHFE1, DPPA5, ZIC5, AFM, VPS29, TCF15, LOC101927359, TAPBPL, CACNA1S, KRTAP4-12,
RPS25, ANGEL1, LOC619427, TEX9, HLA-A, RPLP1, MMP14, TNFRSF10A, PALMD, CCDC42, MMP10, CTSB, PHLDB1, LOC440117, CCDC80, L1TD1, CRCT1, IQGAP2, MMP3, ZNF395, CXXC5, FRMD6, AGBL5, DNMT3L, HP1BP3,
JCHAIN, LOC100128398, RPS14, SPG21, SEMG2, TESK1, CCSAP, POLR2F, DOK4, PDK3, L3MBTL3, CYP21A2, TPRG1-AS2, RNF216P1, LGALS1, PKN1, ZFP3, SPATA45, DRC7, ELP5, CYB5R3, CBY1, KRTAP2-3, RPS27, NIF3L1,
LINC01560, C20orf96, CIAPIN1, PTPN11, FBXL9P, ADM2, LINC00339, TRIM49, MEIS1, SLC25A17, MMEL1, SLC35D3, LOC440982, LOC143188, ARHGEF40, RPL41

Study: GSE15829
